Set: CPC008 A375 6H-ncgc00166375-02-10.0
Species: Homo sapiens
Database: Enrichr library LINCS L1000 Chem Pert
Set type: genes differentially expressed after treatment with a drug or compound
Resource: https://clue.io/

Up-regulated or higher (26):
GMPPA ABR BRD3OS ATP6V1E1 TANC2 DDX31 ATXN2L NR4A3 NEU2 ALOX5AP CLEC16A IGHA1 SMYD3 ODR4 NCR3 APOOL FZD9 TALDO1 PLEKHH3 CCDC91 MAP2K2 ADRB3 PMEPA1 BTF3P11 CDC14A
BUB1

Down-regulated or lower (13):
- ABCA6 (ATP binding cassette subfamily A member 6)
- AGL (amylo-alpha-1,6-glucosidase and 4-alpha-glucanotransferase)
- ARRB2 (arrestin beta 2)
- C2 (complement C2)
- CASP8 (caspase 8)
- CD209 (CD209 molecule)
- CRY2 (cryptochrome circadian regulator 2)
- CYP2A7 (cytochrome P450 family 2 subfamily A member 7)
- FAM149A (family with sequence similarity 149 member A)
- GNAI2 (G protein subunit alpha i2)
- HDAC6 (histone deacetylase 6)
- HSD17B11 (hydroxysteroid 17-beta dehydrogenase 11)
- NMT1 (N-myristoyltransferase 1)
